# AD-26-SL71_0.1uM

Organism: Homo sapiens
Source: Harmonizome dataset NIBR DRUG-seq U2OS MoA Box Gene Expression Profiles
Set type: drug perturbation
Association: gene-drug perturbation associations by differential expression of gene following drug perturbation
Measurement: gene expression by RNA-seq

Dose=0.1uM, 6-(2,2-Diphenylethylamino)-9-[(2r,3r,4s,5s)-5-(Ethylcarbamoyl)-3,4-Dihydroxy-Oxolan-2-Yl]-N-[2-[(1-Pyridin-2-Ylpiperidin-4-Yl)carbamoylamino]ethyl]purine-2-Carboxamide, Adenosine A2A Agonists targeting ADORA2A (Novartis, 9833519)

Increased expression (10):
- RPLP2 (ribosomal protein lateral stalk subunit P2)
- PSMB6 (proteasome 20S subunit beta 6)
- FAU (FAU ubiquitin like and ribosomal protein S30 fusion)
- BDKRB1 (bradykinin receptor B1)
- SSR4 (signal sequence receptor subunit 4)
- LGALS1 (galectin 1)
- EGR2 (early growth response 2)
- NDUFB10 (NADH:ubiquinone oxidoreductase subunit B10)
- RPS14 (ribosomal protein S14)
- NDUFA11 (NADH:ubiquinone oxidoreductase subunit A11)

Decreased expression (4):
FBH1, ZMPSTE24, GRIPAP1, ARF6

Link: https://pubchem.ncbi.nlm.nih.gov/compound/9833519
